Organism: Homo sapiens
Source: Harmonizome dataset CMAP Signatures of Differentially Expressed Genes for Small Molecules
Set type: small molecule perturbation
Association: gene-small molecule associations by differential expression of gene following small molecule perturbation
Measurement: gene expression by microarray

Increased expression (98):
- PELI2 (pellino E3 ubiquitin protein ligase family member 2)
- STOML1 (stomatin like 1)
- CTC1 (CST telomere replication complex component 1)
- GPR15 (G protein-coupled receptor 15)
- SNCA (synuclein alpha)
- UBR2 (ubiquitin protein ligase E3 component n-recognin 2)
- VHL (von Hippel-Lindau tumor suppressor)
- GADD45G (growth arrest and DNA damage inducible gamma)
- IQCK (IQ motif containing K)
- PTGER3 (prostaglandin E receptor 3)
- SPOCK2 (SPARC (osteonectin), cwcv and kazal like domains proteoglycan 2)
- HERPUD1 (homocysteine inducible ER protein with ubiquitin like domain 1)
- WFDC2 (WAP four-disulfide core domain 2)
- TFCP2L1 (transcription factor CP2 like 1)
- ACOT11 (acyl-CoA thioesterase 11)
- GK3 (glycerol kinase 3)
- STON1 (stonin 1)
- CLCA2 (chloride channel accessory 2)
- IFT27 (intraflagellar transport 27)
- LOC1720
- CXCL8 (C-X-C motif chemokine ligand 8)
- HROB (homologous recombination factor with OB-fold)
- NR4A2 (nuclear receptor subfamily 4 group A member 2)
- AGER (advanced glycosylation end-product specific receptor)
- ATP9B (ATPase phospholipid transporting 9B)
- WSB1 (WD repeat and SOCS box containing 1)
- SOS2 (SOS Ras/Rho guanine nucleotide exchange factor 2)
- NTRK2 (neurotrophic receptor tyrosine kinase 2)
- SERPINB3 (serpin family B member 3)
- CEP164 (centrosomal protein 164)
- HOXB8 (homeobox B8)
- LAG3 (lymphocyte activating 3)
- EHD2 (EH domain containing 2)
- BAGE (B melanoma antigen)
- NEAT1 (nuclear paraspeckle assembly transcript 1)
- FMO5 (flavin containing dimethylaniline monoxygenase 5)
- HEXIM1 (HEXIM P-TEFb complex subunit 1)
- ICOSLG (inducible T cell costimulator ligand)
- CCNG2 (cyclin G2)
- FUBP1 (far upstream element binding protein 1)
- ZMYM5 (zinc finger MYM-type containing 5)
- IFFO1 (intermediate filament family orphan 1)
- ARTN (artemin)
- SERPINB9 (serpin family B member 9)
- PDGFRA (platelet derived growth factor receptor alpha)
- BTBD8 (BTB domain containing 8)
- SAMD4A (sterile alpha motif domain containing 4A)
- SERPINB2 (serpin family B member 2)
- SIGLEC6 (sialic acid binding Ig like lectin 6)
- ENPP2 (ectonucleotide pyrophosphatase/phosphodiesterase 2)
- HBB (hemoglobin subunit beta)
- RAB36 (RAB36, member RAS oncogene family)
- PMS2P3 (PMS1 homolog 2, mismatch repair system component pseudogene 3)
- EML3 (EMAP like 3)
- FN1 (fibronectin 1)
- POU3F2 (POU class 3 homeobox 2)
- SH2D2A (SH2 domain containing 2A)
- IL11 (interleukin 11)
- LDB2 (LIM domain binding 2)
- NOP14-AS1 (NOP14 antisense RNA 1)
- DDIT4 (DNA damage inducible transcript 4)
- GJA8 (gap junction protein alpha 8)
- TNFSF10 (TNF superfamily member 10)
- BORCS6 (BLOC-1 related complex subunit 6)
- GAL (galanin and GMAP prepropeptide)
- MMP9 (matrix metallopeptidase 9)
- DNAJA4 (DnaJ heat shock protein family (Hsp40) member A4)
- SEMA6D (semaphorin 6D)
- DNAJB9 (DnaJ heat shock protein family (Hsp40) member B9)
- RPL7 (ribosomal protein L7)
- MMP3 (matrix metallopeptidase 3)
- SPTB (spectrin beta, erythrocytic)
- CEMIP (cell migration inducing hyaluronidase 1)
- KIT (KIT proto-oncogene, receptor tyrosine kinase)
- PRKCA (protein kinase C alpha)
- RARB (retinoic acid receptor beta)
- SCAPER (S-phase cyclin A associated protein in the ER)
- HOMER3 (homer scaffold protein 3)
- TNFSF15 (TNF superfamily member 15)
- STC1 (stanniocalcin 1)
- GALC (galactosylceramidase)
- NAB1 (NGFI-A binding protein 1)
- CCDC186 (coiled-coil domain containing 186)
- KRT37 (keratin 37)
- ZMIZ2 (zinc finger MIZ-type containing 2)
- DMBT1 (deleted in malignant brain tumors 1)
- LAMB4 (laminin subunit beta 4)
- TDRKH (tudor and KH domain containing)
- SDHD (succinate dehydrogenase complex subunit D)
- FCN1 (ficolin 1)
- BBS9 (Bardet-Biedl syndrome 9)
- TNFAIP3 (TNF alpha induced protein 3)
- PDXK (pyridoxal kinase)
- LYRM9 (LYR motif containing 9)
- CES3 (carboxylesterase 3)
- ABHD2 (abhydrolase domain containing 2, acylglycerol lipase)
- QTGAL (queuosine-tRNA galactosyltransferase)
- MYRF (myelin regulatory factor)

Decreased expression (96):
- PACS1 (phosphofurin acidic cluster sorting protein 1)
- H2AC17 (H2A clustered histone 17)
- SSBP3 (single stranded DNA binding protein 3)
- TBC1D17 (TBC1 domain family member 17)
- LY6D (lymphocyte antigen 6 family member D)
- ZNF222 (zinc finger protein 222)
- HOXA6 (homeobox A6)
- ORAI3 (ORAI calcium release-activated calcium modulator 3)
- TM7SF2 (transmembrane 7 superfamily member 2)
- OTUD3 (OTU deubiquitinase 3)
- WDR18 (WD repeat domain 18)
- UGT8 (UDP glycosyltransferase 8)
- C22orf46P (chromosome 22 open reading frame 46, pseudogene)
- H1-3 (H1.3 linker histone, cluster member)
- RSPH14 (radial spoke head 14 homolog)
- ODF2 (outer dense fiber of sperm tails 2)
- RAB3IL1 (RAB3A interacting protein like 1)
- CTSF (cathepsin F)
- ZNF428 (zinc finger protein 428)
- TAB1 (TGF-beta activated kinase 1 (MAP3K7) binding protein 1)
- ZNF816 (zinc finger protein 816)
- GPR3 (G protein-coupled receptor 3)
- TPRA1 (transmembrane protein adipocyte associated 1)
- IL1RAPL2 (interleukin 1 receptor accessory protein like 2)
- ANKRD2 (ankyrin repeat domain 2)
- ISYNA1 (inositol-3-phosphate synthase 1)
- HOXC13 (homeobox C13)
- PLBD1 (phospholipase B domain containing 1)
- PIM2 (Pim-2 proto-oncogene, serine/threonine kinase)
- TESPA1 (thymocyte expressed, positive selection associated 1)
- MDFI (MyoD family inhibitor)
- MFGE8 (milk fat globule EGF and factor V/VIII domain containing)
- CASS4 (Cas scaffold protein family member 4)
- NT5DC3 (5'-nucleotidase domain containing 3)
- FAM186A (family with sequence similarity 186 member A)
- HSPA1L (heat shock protein family A (Hsp70) member 1 like)
- MTCP1 (mature T cell proliferation 1)
- FLT4 (fms related receptor tyrosine kinase 4)
- TRPM4 (transient receptor potential cation channel subfamily M member 4)
- EPHB6 (EPH receptor B6)
- CNN1 (calponin 1)
- KIAA0319L (KIAA0319 like)
- ENTPD3 (ectonucleoside triphosphate diphosphohydrolase 3)
- ATP13A2 (ATPase cation transporting 13A2)
- PRSS12 (serine protease 12)
- SCAI (suppressor of cancer cell invasion)
- SENP7 (SUMO specific peptidase 7)
- CAPN15 (calpain 15)
- EFNA3 (ephrin A3)
- TLN1 (talin 1)
- HIVEP3 (HIVEP zinc finger 3)
- ADAM2 (ADAM metallopeptidase domain 2)
- LIME1 (Lck interacting transmembrane adaptor 1)
- UAP1L1 (UDP-N-acetylglucosamine pyrophosphorylase 1 like 1)
- KANSL3 (KAT8 regulatory NSL complex subunit 3)
- HOXA4 (homeobox A4)
- CASZ1 (castor zinc finger 1)
- NSUN6 (NOP2/Sun RNA methyltransferase 6)
- H1-0 (H1.0 linker histone)
- SNPH (syntaphilin)
- ZYX (zyxin)
- PLA2G15 (phospholipase A2 group XV)
- ZNF16 (zinc finger protein 16)
- ITGB7 (integrin subunit beta 7)
- OR2F1 (olfactory receptor family 2 subfamily F member 1)
- CYP27A1 (cytochrome P450 family 27 subfamily A member 1)
- RAPGEFL1 (Rap guanine nucleotide exchange factor like 1)
- KRT20 (keratin 20)
- ITPKC (inositol-trisphosphate 3-kinase C)
- ETV4 (ETS variant transcription factor 4)
- PROX1 (prospero homeobox 1)
- H1-6 (H1.6 linker histone, cluster member)
- ARHGAP10 (Rho GTPase activating protein 10)
- KRT15 (keratin 15)
- CBX8 (chromobox 8)
- TUT1 (terminal uridylyl transferase 1, U6 snRNA-specific)
- CLTCL1 (clathrin heavy chain like 1)
- MTERF4 (mitochondrial transcription termination factor 4)
- LRRC61 (leucine rich repeat containing 61)
- KRT8P12 (keratin 8 pseudogene 12)
- PTPN18 (protein tyrosine phosphatase non-receptor type 18)
- DNAH7 (dynein axonemal heavy chain 7)
- CCNT1 (cyclin T1)
- RPRD2 (regulation of nuclear pre-mRNA domain containing 2)
- ALG12 (ALG12 alpha-1,6-mannosyltransferase)
- LOC157562
- LTC4S (leukotriene C4 synthase)
- ERN2 (endoplasmic reticulum to nucleus signaling 2)
- RAD54L2 (RAD54 like 2)
- PLD3 (phospholipase D family member 3)
- ACE (angiotensin I converting enzyme)
- TRMT9B (tRNA methyltransferase 9B (putative))
- MYO1F (myosin IF)
- ARRB2 (arrestin beta 2)
- PCDH12 (protocadherin 12)
- PITPNM1 (phosphatidylinositol transfer protein membrane associated 1)

Gene list: pyrimethamine-4194
